Set: Transcriptomics Lineage-Restricted Dendritic-Cell Dc GSE144335 1
Species: Mus musculus
Database: Enrichr library RNAseq Automatic GEO Signatures Mouse
Study: GSE144335
Set type: genes differentially expressed between conditions of a GEO RNA-seq study

Up-regulated or higher (250):
Kiz, Ddr1, Havcr1, Cenpk, Erbb3, Zfp28, Slc14a1, Sbk1, Asb6, Gm15427, H2bc27, Memo1, Nxt1, Snx18, Lefty1, Gm12418, Sys1, Gm8524, Cdh5, Gm12896, RP23-325D10.3, Slc44a1, Ptprf, Msmo1, Cd79b,
Chic2, Vipr1, Dlg2, Gm12895, Pigg, Gm9143, Nucb2, Rpl10a-ps1, GM28048, Prss16, Mtss1, Gm17833, Pcx, Xrcc2, P2ry13, C1galt1, Hs6st1, Ier3ip1, Ighm, Pls1, Arhgap29, Sgo1, Gm15500, Sp110-ps1, Rpl9-ps6,
Nedd4, Abcf3, BC004004, GM20390, Fignl1, Abca5, Xbp1, Pltp, Sla2, Gm4202, Dennd2b, Cdc45, Cmklr1, Hs3st1, Dtd2, Ro60, Manf, Nsun5, RP23-402O17.1, Gm10123, Lifr, Gypc, Gm12242, Trpv4, Gm15387,
Jade1, Rps15a-ps4, Gatad1, Ppwd1, Bank1, Ppp6r2, Fads1, Pmvk, Rell1, Pim1, Tatdn1, Tenm4, Pdcd10, Ptges3-ps, Hivep3, Eif3g, Dph7, Rpl31-ps8, Gne, Kcnn4, Rp9, Cdo1, L3mbtl2, Gm44503, Slamf6,
Dnaaf10, Ighd, Or5au1, Gm4963, Foxo4, H2af-ps2, Bola3, Zfp563, Hsdl2, Gm11427, Ppm1l, Gm9354, Tma7-ps, Zfp658, Gm3851, Rars1, Rnf166, Prkca, Ngdn, Ccr9, Lpgat1, Rab33b, Zcchc18, Rgs18, Sntb1,
Gm13597, Lpcat3, Orc6, Tlk1, Zfp128, Cd200r1, Gm13167, GM20425, Sdc4, Notch3, Dtnbp1, Fhit, Cpsf2, Bet1, Cgnl1, Crcp, Dctn3, Fam76a, Zfp507, Mctp2, Ccdc51, Gm10689, Cdh1, Dusp6, Adk,
Gpi-ps, Pik3ap1, Kitl, Myzap, Rfc3, Vezf1, Zdhhc14, Iglc3, Sp3, Cdyl, Zfp518a, Gm4332, Kif3a, Zfp719, Gm4294, Vpreb1a, Cd79a, Sema7a, Myg1, Tcstv6a, Gm11824, Slc49a4, Fap, Atp1b1, Hras,
Rab18, Etv5, Rnaset2b, Rad23a, Fastkd2, Gm12057, Atp5mf, Sema4b, Lair1, Pacsin1, Gm5903, Setbp1, Usp49, Itgad, Ttll12, Spcs2, Rfc4, Fkbp5, P2ry12, Stambpl1, Mzb1, Dars1, Ctsb, Igkj1, Tfrc,
Ykt6, Fcrla, Map10, Fpgt, Hvcn1, Blk, Scly, Eif4a-ps4, Mrpl39, Zfp472, Ipp, Zfp617, Camsap2, Tnfaip8, Gm12751, Donson, Krcc1, BC030336, Mst1r, Atp5pf, Gm13586, Nudt19, Me3, Spib, Akap12,
Zfp51, Gm9761, Pitrm1, Lynx1, Smim5, Rps19bp1, Rfesd, H2bc21, Csf2rb2, Trabd, C330018D20Rik, Psma2, Arhgap27, Fdft1, Niban3, Stt3b, Ndc80, RP23-323L3.8, Aox2, Rpl31-ps17, Gemin4, Gm29383, Timd2, Psmc1, Kdg4

Down-regulated or lower (250):
5730409E04Rik, 7530416G11Rik, 9330132A10Rik, A430033K04Rik, Acsm2, Adam12, Adgra2, Adgrv1, Aldh8a1, Alx4, Apba2, Aqp7, Arhgef40, Ark2c, Atf3, B430203G13Rik, BC048546, Best1, Bmal2, C130074G19Rik, C1qtnf1, C5ar2, Ca5b, Cacna2d4, Cacng4,
Caln1, Ccdc107, Ccdc30, Ccl3, Cct3, Cd274, Cd74, Cdk14, Cdk15, Cfap45, Chrnb3, Ciita, Clrn1, Cnga1, Cnksr2, Crb1-ps, Ctf2, Ctrc, D430041D05Rik, D830030K20Rik, Dhx16, Dkk1, Dkk2, Dlx6, Dnajb1,
Dnal1, Eif2a, Eif4a1, Eif4a2, Epha5, Eps8, Errfi1, Exd1, Fam229b, Fam81a, Ffar1, Fgf10, Fgf15, Fgf6, Fgf9, Fgl2, Fhad1, Fosb, Frrs1l, Fuom, G530012D18Rik, Gabrb2, Gadd45b, Gadl1, Gal3st3,
GM10038, Gm10134, GM10172, GM10181, GM10203, Gm10382, Gm10563, GM11027, Gm11346, Gm12537, Gm13285, Gm14659, Gm14849, Gm14914, Gm14917, Gm15185, Gm15807, GM17402, GM17571, Gm19035, Gm19203, Gm20431, Gm20589, Gm29072, Gm3755,
Gm43596, Gm4962, Gm6092, Gm8479, Gm9403, Gm9920, Gm9945, Gpc6, Gpr37, Gxylt2, H2-M2, Hes7, Hmbox1, Hoxc9, Hs3st4, Hspa1a, Hspa1b, Ier3, Ier5l, Igsf11, Insm1, Insrr, Itga8, Itgb6, Jun,
Jund, Kcnq2, Lrrc61, Lrrc7, Lypd5, MARC2, Mcc, Mdga2, Med23, Megf11, Mid1, Mlip, Mlph, mt-Nd4l, Mylk4, Mzf1, Naaa, Ncbp3, Ndufs7, Nmd3, Arc, Nos1, Ntm, Ntrk3, Or10aa1,
Or52a24, Ovgp1, P4ha2, Pacrg, Pax6, Pdk4, Phactr1, Phex, Phf11c, Phf11d, Pik3c2b, Plk2, Plp1, Plppr4, Plxna2, Pou1f1, Pou3f3, Prr15, Prr5l, Prrx1, Psg19, Ptgs2, Ptprt, Pts, Rab3c,
Rapgef4, Rasd2, Rfx3, Rgs1, Rgs17, Rgs20, Rhox8, Rilpl2, Rimbp2, Ripply3, Rnf152, Rnf225, RP23-154H18.2, RP23-221P20.2, RP24-156K15.2, RP24-502D8.3, Rph3a, Rpl30, Rpl5, Rps3, Ryr2, Sdc3, Sec63, Sel1l3, Sfxn3,
Sh2d1a, Sh3bgr, Sh3rf3, Shank1, Siglecl2, Six3, Slc17a8, Slc1a3, Slc35f1, Slc60a2c, Slc6a5, Slc7a13, Snhg16, Spag6l, Ston1, Stra8, Stxbp6, Syt17, Tbc1d9, Tbrg4, Tbx18, Teddm2, Tenm1, Tfap2a, Tigit,
Tlcd5, Tmem130, Tmem38b, Tnnc1, Traf1, Trim14, Trim5, Ttbk1, Ttyh1, Ulk3, Unc119b, Unc45a, Usp17la, Utp14b, Uty, Vwa5b1, Vwa7, Wdr1, Zfas1, Zfp101, Zfp532, Zfp582, Zic1, Zim1, Zmat3
